Set: Penciclovir-1200 mg/kg in Corn Oil-Rat-Bone marrow-5d
Species: Rattus norvegicus
Database: Enrichr library DrugMatrix
Set type: genes differentially expressed in rat or human cells and tissues after a compound
Resource: https://ntp.niehs.nih.gov/drugmatrix/

Up-regulated or higher (300):
Abhd8, Acaa2, Acp5, Acta2, Adam15, Adora3, Afg3l2, Ahcy, Aif1, Akr1a1, Alox5ap, Anpep, Anxa1, Anxa2, Arap1, Arhgdib, Arhgef3, Arl6ip5, Arpc1b, Arrb2, Arrdc1, Asic3, Atp5mf, Atp6ap2, Atp6v0b,
Atp6v1a, Atp6v1c1, Baat, Babam2, Bnip2, Brk1, Bst1, C1qa, Calm2, Canx, Capg, Card19, Cavin2, Cbln2, Ccdc12, Cd14, Cd37, Cd63, Cdc50a, Ceacam1, Cebpd, Chmp5, Chst10, Chst12, Churc1,
Cln6, Clta, Cnn2, Col1a1, Copb2, Cops9, Cotl1, Cox17, Cox5a, Coxfa4l3, Cpne3, Cr1l, Cstb, Ctla2a, Dapk1, Dennd4b, Dgat2, Diaph1, Dnajc15, Dnajc3, Dpp7, Dstn, Eef1b2, Eif4ebp1, Emc2,
Emc6, Etfb, Ethe1, F5, Fam89b, Fbxl5, Fbxo9, Fbxw5, Fcnb, Fermt3, Fkbp11, Fkbp1a, Flna, Fmnl1, Foxa3, Fuca1, Gadd45a, Gbe1, Gda, Ggh, Ghdc, Glb1, Glmp, Glod5, Gmfg,
Gp5, Gpsm3, Gpx3, Grn, Gusb, Hck, Hdgfl2, HIAT1, Hmga2, Hopx, Hp, Hrg, Hsbp1, Hspa5, Ibsp, Icam2, Id1, Id2, Ier2, Ifngr1, Ikzf5, Il16, Ilk, Inhbe, Irf7,
Irf9, Itgb2, Itm2c, Jam2, Kcna2, Klf4, Kmt5c, Lamp1, Lamtor4, Laptm5, Lcn2, Lcp1, Ldha, Ldhal1, Lgals3, Lgalsl, Limd2, Litaf, LOC120101643, LOC366772, Lrg1, Lrpap1, Lrrfip1, Lsp1, Lyve1,
Macir, Mag, Manf, Map4k2, Med11, Mgst1, Mif, Mmp2, Mmp9, Morc3, Mrps5, Msrb1, Mvk, Myof, Ndufa3, Ndufaf8, Nedd8, Nkg7, Nlgn2, Nme2, Notch2, Npc2, Npy, Oas1k, Ogfrl1,
Orai1, Ostf1, P2rx1, Pabir1, Papss1, Pcolce, Pdcd7, Pdlim1, Pecr, Pgam1, Pgap6, Pgk1, Pglyrp1, Plac8, Plbd1, Plod2, Polr1h, Pon2, Popdc2, Ppp1ca, Ppp1r18, Ppp4r2, Prr13, Psma5, Psmb3,
Psmb4, Psmb9, Psme2, Ptpn18, Ptpn6, Ptprj, Pttg1ip, Pyroxd2, Rab11a, Rab24, Rab27a, Rab38, Rasgrp2, Rbm8a, Rbpms2, Rexo2, Rhoa, Rhog, Rnaset2, Rnf130, Rnpep, Rpia, Rpl6, Rps15, RT1-DMb,
S100a4, S100a9, Samd9, Scamp2, Sdf2l1, Sdhb, Selenof, Selenoh, Sema6b, Septin1, Septin9, Serp1, Serpini2, Sert1, Sgta, Sh3bgrl3, Shisa5, Shmt2, Skap2, Slc12a2, Slc16a3, Slc35c1, Slpi, Smpd1, Smpdl3a,
Snw1, Sod2, Xdh, Sparc, Spp1, Sptbn1, Sqor, Srgn, Srsf11, Ssr2, Stat3, Stk10, Swi5, Sypl1, Tacr1, Tagln2, Taldo1, Tes, Tln1, Tln2, Tmed10, Tmed9, Tmem14c, Tmem256, Tmem50a,
Tmem86a, Tmem97, Tmod3, Tnfsf13, Tomm22, Tor1aip1, Tpsb2, Trappc2l, Triobp, Ttn, Txn1, Tyrobp, Ubl3, Unc93b1, Uqcrc2, Uqcrh, Usp3, Vdac2, Vim, Vps51, Vsir, Wbp1l, Wdr1, Wdr13, Ybx1

Down-regulated or lower (300):
Cmpk1, Nsun2, Hectd1, Fam117a, Trim28, Urod, Cdk1, Usp32, Nudt21, Bzw1, Serbp1, Arf5, Dazap1, Npm1, Hipk1, Mmp14, Pcbp1, Msl2, Sltm, Cdv3l1, Supt16h, Nudt4, Nedd4l, Pck2, Hnrnpf,
Ankmy2, Lig1, Rsad2, Bpgm, Ybx3, Igfbp5, Uhrf2, Ckap5, Fmc1, Alad, Rnf187, Srsf5, Btg2, Fmnl3, Alox15, Dut, Hnrnpk, Kcnn4, RT1-Da, Bcas2, Mcm4, Lbr, Atosb, Hnrnpm, Eif4a1,
Bola3, Nedd4, Hbs1l, Arhgap11a, Btf3, Gripap1, Prc1, Tmpo, Phospho1, Rrm1, Prf1, Ncaph2, Rraga, Mki67, Slc38a2, Khk, RGD1564906, Kat2b, Cnppd1, Kgd4, Hmgb2, Atp5pb, Gclm, Dhrs11, Eif5,
Syk, Mkrn1, Maf1, Cep85, Hk1, Ncapd2, Memo1, Rbbp6, Guk1, Mrfap1, Fcmr, Lsm14a, Mybl2, Abcb10, Ptpa, Tarbp2, Tprg1l, Ubqln4, Cdip1, Slc30a9, Abcb6, Pum1, Hp1bp3, Rnps1, Wdr45,
Rack1, Slc3a2, Rpl10, Ube2r2, Mtarc2, Idh3g, Usp7, Mknk1, Mier1, Wbp2, Rec114, Gars1, Fbxo7, Osbpl9, Slc16a1, Dhrs1, Bnip3l, Gpcpd1, Creg1, Ifrd2, Cd36, Pum2, LOC682398, Clk3, Ubr7,
Dot1l, Rpl12, St3gal6, Rps10, Hnrnpa1, H2az2, Rps19, Uba2, Stmn1, Pcna, Calm3, Ankrd10, Rpl39, Asns, Hmox1, Ypel4, Rmnd5a, Lyz2, Rfc1, LOC685548, Chd3, Prg2, Rps6, Rps17, Hprt1,
Incenp, Tmcc2, Fth1, Gata1, Serf2, Ctbp1, Mpp1, Mrpl53, Ucp2, Cd44, Resf1, Med25, Ube2b, Emb, Cltc, Ppp1r9b, Ints13, Top1, Eef1e1, Cmpk2, Cd74, Ppp2r5c, Hmbs, Taf4, Rps8,
Hspa8, Sertad2, Fcna, LOC120102456, Optn, Ppp1cc, Kel, Xpo7, Ccna2, Acadvl, Sdcbp, Tbca, Ubl4a, Haus4, Mpst, Tubb4b, Atg101, Rnf10, Farsb, Trak2, Tubb5, Cdkn2c, Plcl2, Hmgn1, Cyb5a,
Ip6k1, Isca1, Zfc3h1, Cops4, Cdc25b, Cxxc5, Rbm39, RBMXRT, Slc4a1, Ankrd13c, Pkib, Nxt1, Lyl1, Cdca8, Mob2, Gclc, Cyb561a3, Gypc, Slu7, Usp5, Cdr2, Slc48a1, Tcp1, Selenbp1, H2ax,
Sec23b, Rb1, Zfp36l2, Fech, Ubqln1, Smarce1, Thada, Fam174a, Prph, Sub1, Ypel3, Prdx2, Ca2, Pip5k1b, Ccl6, Ptp4a3, Dnajc9, Tfrc, Zfand6, Psma4, Dennd5a, Stmp1, Prpf39, Trir, Anp32e,
Vdac3, Tardbp, Minpp1, Sod1, Ccni, Rpl23, Phf2, Atp5mc3, Tpt1, Rps3a, Adprs, Furin, Lig4, Mta2, Psmd5, Prkar2a, Stradb, Als2cl, Pnrc2, Rpsa, Ndufa5, Carhsp1, Dlgap5, Rpl10a, Gspt1,
Cnp, Rpl29, Alas2, Baz1b, Atad2, Snx3, Fn3k, Urah, Kifc1, Cpeb4, Arl5c, Rps11, Dynll1, Ddx54, Ap2m1, Tlnrd1, Txnip, Tjap1, Pan3, Dohh, Arhgef18, Akt2, Pip4k2a, Arl4a, Snrpel1
